Organism: Homo sapiens
Source: Harmonizome dataset CMAP Signatures of Differentially Expressed Genes for Small Molecules
Set type: small molecule perturbation
Association: gene-small molecule associations by differential expression of gene following small molecule perturbation
Measurement: gene expression by microarray

Increased expression (99):
- SH3BP2 (SH3 domain binding protein 2)
- KEL (Kell metallo-endopeptidase (Kell blood group))
- ZSWIM1 (zinc finger SWIM-type containing 1)
- NSD3 (nuclear receptor binding SET domain protein 3)
- STK17A (serine/threonine kinase 17a)
- ADGRA2 (adhesion G protein-coupled receptor A2)
- EGFL7 (EGF like domain multiple 7)
- LTBP4 (latent transforming growth factor beta binding protein 4)
- CLCN6 (Cl-/H+ antiporter 6)
- TIMM8A (translocase of inner mitochondrial membrane 8A)
- ETV5 (ETS variant transcription factor 5)
- SNCAIP (synuclein alpha interacting protein)
- POLL (DNA polymerase lambda)
- IFI6 (interferon alpha inducible protein 6)
- MR1 (major histocompatibility complex, class I-related)
- WNT10B (Wnt family member 10B)
- KRT17 (keratin 17)
- CDC25C (cell division cycle 25C)
- SDS (serine dehydratase)
- PRKCI (protein kinase C iota)
- LRRTM2 (leucine rich repeat transmembrane neuronal 2)
- POM121 (POM121 transmembrane nucleoporin)
- MAP2K5 (mitogen-activated protein kinase kinase 5)
- PLTP (phospholipid transfer protein)
- HROB (homologous recombination factor with OB-fold)
- HLF (HLF transcription factor, PAR bZIP family member)
- ELOVL5 (ELOVL fatty acid elongase 5)
- H2BC3 (H2B clustered histone 3)
- KLF13 (KLF transcription factor 13)
- CDK20 (cyclin dependent kinase 20)
- ATXN2L (ataxin 2 like)
- BTRC (beta-transducin repeat containing E3 ubiquitin protein ligase)
- ITSN1 (intersectin 1)
- SEC61A2 (SEC61 translocon subunit alpha 2)
- SYNE1 (spectrin repeat containing nuclear envelope protein 1)
- ARHGEF12 (Rho guanine nucleotide exchange factor 12)
- DOCK4 (dedicator of cytokinesis 4)
- WSB1 (WD repeat and SOCS box containing 1)
- MAOB (monoamine oxidase B)
- GNG4 (G protein subunit gamma 4)
- ENPP4 (ectonucleotide pyrophosphatase/phosphodiesterase 4)
- SEC14L5 (SEC14 like lipid binding 5)
- GRB10 (growth factor receptor bound protein 10)
- APLP1 (amyloid beta precursor like protein 1)
- SIRT4 (sirtuin 4)
- FAXDC2 (fatty acid hydroxylase domain containing 2)
- TTLL4 (tubulin tyrosine ligase like 4)
- BTBD8 (BTB domain containing 8)
- ARTN (artemin)
- TNFAIP3 (TNF alpha induced protein 3)
- ALDH3B1 (aldehyde dehydrogenase 3 family member B1)
- IFIT1 (interferon induced protein with tetratricopeptide repeats 1)
- SLC7A11 (solute carrier family 7 member 11)
- PURA (purine rich element binding protein A)
- VDR (vitamin D receptor)
- BCL2L10 (BCL2 like 10)
- CXXC4 (CXXC finger protein 4)
- TPK1 (thiamin pyrophosphokinase 1)
- G3BP1 (G3BP stress granule assembly factor 1)
- ETV7 (ETS variant transcription factor 7)
- CTNS (cystinosin, lysosomal cystine transporter)
- FBLN1 (fibulin 1)
- PRPH2 (peripherin 2)
- CCR5 (C-C motif chemokine receptor 5)
- PRR4 (proline rich 4)
- PHOX2A (paired like homeobox 2A)
- AGFG2 (ArfGAP with FG repeats 2)
- BBS9 (Bardet-Biedl syndrome 9)
- PHF1 (PHD finger protein 1)
- MDM2 (MDM2 proto-oncogene)
- TGM2 (transglutaminase 2)
- IDUA (alpha-L-iduronidase)
- IMPG2 (interphotoreceptor matrix proteoglycan 2)
- TOR4A (torsin family 4 member A)
- COL19A1 (collagen type XIX alpha 1 chain)
- GHRHR (growth hormone releasing hormone receptor)
- DICER1 (dicer 1, ribonuclease III)
- TRIM22 (tripartite motif containing 22)
- ZCCHC14 (zinc finger CCHC-type containing 14)
- RETN (resistin)
- ETAA1 (ETAA1 activator of ATR kinase)
- FECH (ferrochelatase)
- ZMIZ2 (zinc finger MIZ-type containing 2)
- SLC1A7 (solute carrier family 1 member 7)
- KRT83 (keratin 83)
- SERPINA1 (serpin family A member 1)
- DENND2B (DENN domain containing 2B)
- TRMT44 (tRNA methyltransferase 44 homolog)
- CCN3 (cellular communication network factor 3)
- GRIK3 (glutamate ionotropic receptor kainate type subunit 3)
- RHEB (Ras homolog, mTORC1 binding)
- PPP2R3A (protein phosphatase 2 regulatory subunit B''alpha)
- SULT4A1 (sulfotransferase family 4A member 1)
- CDK6 (cyclin dependent kinase 6)
- ZER1 (zyg-11 related cell cycle regulator)
- RBM19 (RNA binding motif protein 19)
- RAPGEF5 (Rap guanine nucleotide exchange factor 5)
- WIPI2 (WD repeat domain, phosphoinositide interacting 2)
- FOXG1 (forkhead box G1)

Decreased expression (99):
- XRCC2 (X-ray repair cross complementing 2)
- DUSP13B (dual specificity phosphatase 13B)
- OR12D2 (olfactory receptor family 12 subfamily D member 2)
- DGAT1 (diacylglycerol O-acyltransferase 1)
- GPATCH3 (G-patch domain containing 3)
- SLC67A1-AS (SLC67A1 antisense RNA)
- DHRS3 (dehydrogenase/reductase 3)
- TH (tyrosine hydroxylase)
- CRYBB2P1 (crystallin beta B2 pseudogene 1)
- SLC8B1 (solute carrier family 8 member B1)
- CLCF1 (cardiotrophin like cytokine factor 1)
- LTC4S (leukotriene C4 synthase)
- SIDT1 (SID1 transmembrane family member 1)
- SERPINA5 (serpin family A member 5)
- FSTL3 (follistatin like 3)
- ACAD10 (acyl-CoA dehydrogenase family member 10)
- ZNF696 (zinc finger protein 696)
- ATP13A2 (ATPase cation transporting 13A2)
- MFAP2 (microfibril associated protein 2)
- BAP1 (BRCA1 associated deubiquitinase 1)
- ODAD2 (outer dynein arm docking complex subunit 2)
- SREK1IP1 (SREK1 interacting protein 1)
- PLEKHO2 (pleckstrin homology domain containing O2)
- DIP2A (DIP2 acetate--CoA ligase A)
- TNFSF9 (TNF superfamily member 9)
- SNAI2 (snail family transcriptional repressor 2)
- TRAPPC14 (trafficking protein particle complex subunit 14)
- HPN (hepsin)
- CIC (capicua transcriptional repressor)
- HTR1E (5-hydroxytryptamine receptor 1E)
- KDM5C (lysine demethylase 5C)
- GIT1 (GIT ArfGAP 1)
- TMPRSS3 (transmembrane serine protease 3)
- NOCT (nocturnin)
- SLC35C1 (solute carrier family 35 member C1)
- ZNF652 (zinc finger protein 652)
- FBXW12 (F-box and WD repeat domain containing 12)
- OTUB2 (OTU deubiquitinase, ubiquitin aldehyde binding 2)
- UBQLN4 (ubiquilin 4)
- FGGY (FGGY carbohydrate kinase domain containing)
- MON1B (MON1 vesicular trafficking associated B)
- TFF2 (trefoil factor 2)
- TRPV6 (transient receptor potential cation channel subfamily V member 6)
- STARD13 (StAR related lipid transfer domain containing 13)
- TGFB1I1 (transforming growth factor beta 1 induced transcript 1)
- CHST10 (carbohydrate sulfotransferase 10)
- ZNF747 (zinc finger protein 747)
- PLA2G3 (phospholipase A2 group III)
- KBTBD11 (kelch repeat and BTB domain containing 11)
- ERCC4 (ERCC excision repair 4, endonuclease catalytic subunit)
- LRFN3 (leucine rich repeat and fibronectin type III domain containing 3)
- PCOTH (prostate and testis expressed opposite C1QTNF9B and MIPEP)
- TGFB3 (transforming growth factor beta 3)
- IPO8 (importin 8)
- ZNF623 (zinc finger protein 623)
- AMT (aminomethyltransferase)
- ZNF204P (zinc finger protein 204, pseudogene)
- RUSC2 (RUN and SH3 domain containing 2)
- PMCHL1 (pro-melanin concentrating hormone like 1 (pseudogene))
- PRRG4 (proline rich and Gla domain 4)
- TMEM53 (transmembrane protein 53)
- CALML5 (calmodulin like 5)
- STAG3L1 (STAG3 cohesin complex component like 1 (pseudogene))
- SLC38A12 (solute carrier family 38 member 12)
- ALPK1 (alpha kinase 1)
- KDM7A (lysine demethylase 7A)
- LIG4 (DNA ligase 4)
- CCZ1B (CCZ1B vacuolar protein trafficking and biogenesis associated)
- GTF2H3 (general transcription factor IIH subunit 3)
- PTK6 (protein tyrosine kinase 6)
- LARP6 (La ribonucleoprotein 6, translational regulator)
- ABHD18 (abhydrolase domain containing 18)
- BBC3 (BCL2 binding component 3)
- KCNK15 (potassium two pore domain channel subfamily K member 15)
- SUZ12P1 (SUZ12 pseudogene 1)
- CTRL (chymotrypsin like)
- YIF1B (Yip1 interacting factor homolog B, membrane trafficking protein)
- ARMC6 (armadillo repeat containing 6)
- CLBA1 (clathrin binding box of aftiphilin containing 1)
- MYBBP1A (MYB binding protein 1a)
- IL12RB1 (interleukin 12 receptor subunit beta 1)
- PCDHGB5 (protocadherin gamma subfamily B, 5)
- EMSY (EMSY transcriptional repressor, BRCA2 interacting)
- ACSL4 (acyl-CoA synthetase long chain family member 4)
- TEP1 (telomerase associated protein 1)
- POMT2 (protein O-mannosyltransferase 2)
- MMP2 (matrix metallopeptidase 2)
- CCDC85C (coiled-coil domain containing 85C)
- STX1A (syntaxin 1A)
- ARHGAP11A (Rho GTPase activating protein 11A)
- F2R (coagulation factor II thrombin receptor)
- LYPD1 (LY6/PLAUR domain containing 1)
- ENTREP1 (endosomal transmembrane epsin interactor 1)
- WFDC2 (WAP four-disulfide core domain 2)
- PCBP4 (poly(rC) binding protein 4)
- DGKE (diacylglycerol kinase epsilon)
- KRT13 (keratin 13)
- CBX8 (chromobox 8)
- LY6D (lymphocyte antigen 6 family member D)

Set: carbimazole-3299
